# CPC006 NCIH508 6H-rg 108-80.0

Organism: Homo sapiens
Source: Enrichr library LINCS L1000 Chem Pert
Set type: genes differentially expressed after treatment with a drug or compound
Resource: https://clue.io/

Up-regulated or higher (102):
AAGAB, ACO2, ACSF2, ADAMTS8, ADCK2, ADCYAP1R1, ADD3, AKTIP, ALDH1A3, APOA1, ARHGAP28, ARHGEF10, ARHGEF16, ARMCX6, ART3, ASAP2, ATOSB, ATP6V0A1, BMP15, C1QA, C1QB, CA3, CADM4, CCR1, CDKL3,
CEP68, CETN1, CLU, COCH, COL4A3, DR1, DTNA, DTX2, EIF4E, ENSA, EPB41L1, EPS8L1, FGA, FOXM1, GRK6, GRM4, HAVCR1, HINT1, HTR2C, HTR3A, HUS1, ICE1, IFNW1, IL16, IL17RB,
IL22RA1, INPP5B, ITGA2B, ITGBL1, ITIH3, KCTD14, KDM5B, KIF15, KIF17, KLHL35, KNL1, KRT84, L1CAM, LY75, MIA2, MUC3A, NEU2, NFIB, NOL7, NOX4, NPDC1, NPR2, NRIP1, P2RY2, PATJ,
PDE4DIP, PIGF, PPFIBP2, PPIA, RASA1, RGS10, RTN3, SHTN1, SLC29A1, SMC3, SNHG20, SRCAP, TAF1D, THAP12, TMEM144, TMPRSS3, WASHC3, ZFAND5, ZKSCAN4, ZNF783, ZNF93, ZNHIT2, ZNHIT6, ZNRF4, ZRSR2,
ZSCAN12, ZYX

Down-regulated or lower (111):
ABCC6, ABR, ACTB, ADAMTS9, ADRB2, ADSS2, AKR1C1, ALX3, AMIGO2, ANG, AOX1, AP1S1, APOC4, APOE, AQP1, ARHGAP11A, ARID3B, ARPC4, ASGR2, ASMT, ATP2B4, ATP6V0E1, ATP7A, B4GALT1, BACE2,
BMP7, C2, C6orf62, CACNB1, CADM4, CASP6, CCDC106, CCDC25, CCHCR1, CCL5, CDK2, CEBPE, CEP83, CERS4, CLCN7, COBLL1, COL8A1, CREB3L1, CRLF2, DDX28, DHRS2, DLG3, DNAJC12, DNAJC4, DNAJC9,
DSG2, DUSP3, EDA, EHMT1, EIF1, ELAVL4, EPHB3, EXTL1, FBLN5, FGFR2, FLT1, GABRE, GATA3, GNB2, GSTZ1, HADHB, HDC, HGFAC, HLF, HLTF, HMBS, HNRNPH2, HS2ST1, INPP1, KIR3DL1,
KPLCE, LAMA3, LIN7A, MAPKBP1, MICALL1, MNAT1, NALF2, NAXD, NPBWR2, NPRL2, NTRK2, OXA1L, PCK2, PIN1, PLA2G4A, PMP22, PRB1, PSME2, PVRIG, RAI14, RARB, RBM15B, RBM6, RSRP1, RXYLT1,
SKIC2, SLC25A16, TIMM17B, TOMM70, TPD52L2, UBE2J1, XPNPEP2, ZNF586, ZNF821, ZNF862, ZNF91
